# GSK2656157

Organism: Homo sapiens
Source: Harmonizome dataset DeepCoverMOA Drug Mechanisms of Action
Set type: drug perturbation
Association: gene-small molecule associations by differential expression of gene following small molecule perturbation
Measurement: protein expression by mass spectrometry

High expression (100):
- TRIB3 (tribbles pseudokinase 3)
- UPP1 (uridine phosphorylase 1)
- NRP1 (neuropilin 1)
- ZFYVE27 (zinc finger FYVE-type containing 27)
- NIBAN1 (niban apoptosis regulator 1)
- ANKRD24 (ankyrin repeat domain 24)
- NAV3 (neuron navigator 3)
- FOSL1 (FOS like 1, AP-1 transcription factor subunit)
- SERPINE1 (serpin family E member 1)
- ALPK3 (alpha kinase 3)
- FGFBP1 (fibroblast growth factor binding protein 1)
- PLIN2 (perilipin 2)
- KLK6 (kallikrein related peptidase 6)
- SPRY4 (sprouty RTK signaling antagonist 4)
- F3 (coagulation factor III, tissue factor)
- LTBP3 (latent transforming growth factor beta binding protein 3)
- TACSTD2 (tumor associated calcium signal transducer 2)
- AXL (AXL receptor tyrosine kinase)
- ZSCAN32 (zinc finger and SCAN domain containing 32)
- BCAR3 (BCAR3 adaptor protein, NSP family member)
- SLC1A4 (solute carrier family 1 member 4)
- OBSL1 (obscurin like cytoskeletal adaptor 1)
- RBCK1 (RANBP2-type and C3HC4-type zinc finger containing 1)
- AKNA (AT-hook transcription factor)
- ZFP36 (ZFP36 zinc finger CCCH-type)
- SLC25A16 (solute carrier family 25 member 16)
- ADGRF1 (adhesion G protein-coupled receptor F1)
- DENND5A (DENN domain containing 5A)
- PRDM4 (PR/SET domain 4)
- ZNF460 (zinc finger protein 460)
- CEBPB (CCAAT enhancer binding protein beta)
- TUBE1 (tubulin epsilon 1)
- MLPH (melanophilin)
- ARHGEF2 (Rho/Rac guanine nucleotide exchange factor 2)
- PLAU (plasminogen activator, urokinase)
- LRRFIP1 (LRR binding FLII interacting protein 1)
- PSAT1 (phosphoserine aminotransferase 1)
- MALT1 (MALT1 paracaspase)
- SLC20A1 (solute carrier family 20 member 1)
- NGFR (nerve growth factor receptor)
- GTPBP2 (GTP binding protein 2)
- MORC4 (MORC family CW-type zinc finger 4)
- PCK2 (phosphoenolpyruvate carboxykinase 2, mitochondrial)
- AARS1 (alanyl-tRNA synthetase 1)
- EIF4EBP1 (eukaryotic translation initiation factor 4E binding protein 1)
- IFFO1 (intermediate filament family orphan 1)
- KIAA1191 (KIAA1191)
- PPP1R15B (protein phosphatase 1 regulatory subunit 15B)
- FGF19 (fibroblast growth factor 19)
- GPT2 (glutamic--pyruvic transaminase 2)
- GAS6 (growth arrest specific 6)
- ARHGAP44 (Rho GTPase activating protein 44)
- CDC42EP1 (CDC42 effector protein 1)
- PRDM15 (PR/SET domain 15)
- CHCHD2P9 (coiled-coil-helix-coiled-coil-helix domain containing 2 pseudogene 9)
- CBLC (Cbl proto-oncogene C)
- SYTL3 (synaptotagmin like 3)
- PLAUR (plasminogen activator, urokinase receptor)
- JUNB (JunB proto-oncogene, AP-1 transcription factor subunit)
- RUBCN (rubicon autophagy regulator)
- ERRFI1 (ERBB receptor feedback inhibitor 1)
- ITGA1 (integrin subunit alpha 1)
- R3HDM4 (R3H domain containing 4)
- CSNK1G3 (casein kinase 1 gamma 3)
- PDE2A (phosphodiesterase 2A)
- SDC4 (syndecan 4)
- METTL22 (methyltransferase 22, Kin17 lysine)
- LAMC2 (laminin subunit gamma 2)
- TMEM39A (transmembrane protein 39A)
- CALB2 (calbindin 2)
- VGF (VGF nerve growth factor inducible)
- TMEM87B (transmembrane protein 87B)
- SLFN5 (schlafen family member 5)
- SLC7A1 (solute carrier family 7 member 1)
- NAGS (N-acetylglutamate synthase)
- SERPINB8 (serpin family B member 8)
- ZNF655 (zinc finger protein 655)
- TOX2 (TOX high mobility group box family member 2)
- MAP1B (microtubule associated protein 1B)
- SPIN4 (spindlin family member 4)
- GPATCH3 (G-patch domain containing 3)
- AKR1C3 (aldo-keto reductase family 1 member C3)
- C15orf61 (chromosome 15 open reading frame 61)
- IFRD1 (interferon related developmental regulator 1)
- STEAP1 (STEAP family member 1)
- C19orf25 (chromosome 19 open reading frame 25)
- CTHRC1 (collagen triple helix repeat containing 1)
- NABP1 (nucleic acid binding protein 1)
- GGACT (gamma-glutamylamine cyclotransferase)
- SLC7A11 (solute carrier family 7 member 11)
- PHLDA2 (pleckstrin homology like domain family A member 2)
- MACF1 (microtubule actin crosslinking factor 1)
- ZFP36L1 (ZFP36 like 1 zinc finger CCCH-type)
- PPRC1 (PPARG related coactivator 1)
- MOCOS (molybdenum cofactor sulfurase)
- MICAL2 (microtubule associated monooxygenase, calponin and LIM domain containing 2)
- RFFL (ring finger and FYVE like domain containing E3 ubiquitin protein ligase)
- KRT222 (keratin 222)
- OGFOD3 (2-oxoglutarate and iron dependent oxygenase domain containing 3)
- ADIRF (adipogenesis regulatory factor)

Low expression (100):
- CTDSPL2 (CTD small phosphatase like 2)
- DNAH12 (dynein axonemal heavy chain 12)
- TGFBR3 (transforming growth factor beta receptor 3)
- BCL6 (BCL6 transcription repressor)
- IFIT1 (interferon induced protein with tetratricopeptide repeats 1)
- CYP1A1 (cytochrome P450 family 1 subfamily A member 1)
- FBXL2 (F-box and leucine rich repeat protein 2)
- FZR1 (fizzy and cell division cycle 20 related 1)
- TRIM29 (tripartite motif containing 29)
- NUDT18 (nudix hydrolase 18)
- RCBTB1 (RCC1 and BTB domain containing protein 1)
- LRP10 (LDL receptor related protein 10)
- RETSAT (retinol saturase)
- CYB5D2 (cytochrome b5 domain containing 2)
- DENND2B (DENN domain containing 2B)
- IL10RB (interleukin 10 receptor subunit beta)
- PCSK9 (proprotein convertase subtilisin/kexin type 9)
- IPMK (inositol polyphosphate multikinase)
- ISCA2 (iron-sulfur cluster assembly 2)
- RCAN1 (regulator of calcineurin 1)
- CCNDBP1 (cyclin D1 binding protein 1)
- CLN8 (CLN8 transmembrane ER and ERGIC protein)
- FBXO34 (F-box protein 34)
- FBXL6 (F-box and leucine rich repeat protein 6)
- NCOA4 (nuclear receptor coactivator 4)
- CREB3L2 (cAMP responsive element binding protein 3 like 2)
- GPRC5B (G protein-coupled receptor class C group 5 member B)
- FOXO1 (forkhead box O1)
- ADGRG1 (adhesion G protein-coupled receptor G1)
- KLHL25 (kelch like family member 25)
- NAPEPLD (N-acyl phosphatidylethanolamine phospholipase D)
- NTN1 (netrin 1)
- ALKBH5 (alkB homolog 5, RNA demethylase)
- CCN3 (cellular communication network factor 3)
- NCAM1 (neural cell adhesion molecule 1)
- ASAP3 (ArfGAP with SH3 domain, ankyrin repeat and PH domain 3)
- CYBA (cytochrome b-245 alpha chain)
- PLCD1 (phospholipase C delta 1)
- CDK6 (cyclin dependent kinase 6)
- CCDC102A (coiled-coil domain containing 102A)
- TST (thiosulfate sulfurtransferase)
- KIAA0513 (KIAA0513)
- DPYSL2 (dihydropyrimidinase like 2)
- L1CAM (L1 cell adhesion molecule)
- SEMA3C (semaphorin 3C)
- SGCB (sarcoglycan beta)
- MAN1A1 (mannosidase alpha class 1A member 1)
- NPTXR (neuronal pentraxin receptor)
- CREBZF (CREB/ATF bZIP transcription factor)
- AZGP1 (alpha-2-glycoprotein 1, zinc-binding)
- BMP4 (bone morphogenetic protein 4)
- ADIPOR1 (adiponectin receptor 1)
- PIK3CD (phosphatidylinositol-4,5-bisphosphate 3-kinase catalytic subunit delta)
- ABCC5 (ATP binding cassette subfamily C member 5)
- SELENOW (selenoprotein W)
- NAA80 (N-alpha-acetyltransferase 80, NatH catalytic subunit)
- PRSS23 (serine protease 23)
- TCEA2 (transcription elongation factor A2)
- HLA-E (major histocompatibility complex, class I, E)
- MKRN4P (makorin ring finger protein 4, pseudogene)
- ZBTB38 (zinc finger and BTB domain containing 38)
- DUOX1 (dual oxidase 1)
- FAM120C (family with sequence similarity 120 member C)
- MTMR4 (myotubularin related protein 4)
- EGFL7 (EGF like domain multiple 7)
- CSNK1G2 (casein kinase 1 gamma 2)
- RCAN3 (regulator of calcineurin 3)
- ABLIM2 (actin binding LIM protein family member 2)
- APOL2 (apolipoprotein L2)
- PRMT2 (protein arginine methyltransferase 2)
- ENTPD2 (ectonucleoside triphosphate diphosphohydrolase 2)
- CERK (ceramide kinase)
- SPPL2B (signal peptide peptidase like 2B)
- FBXL15 (F-box and leucine rich repeat protein 15)
- FN1 (fibronectin 1)
- AMACR (alpha-methylacyl-CoA racemase)
- CABLES2 (Cdk5 and Abl enzyme substrate 2)
- SLC6A6 (solute carrier family 6 member 6)
- BCL7B (BAF chromatin remodeling complex subunit BCL7B)
- HACD1 (3-hydroxyacyl-CoA dehydratase 1)
- HOXA7 (homeobox A7)
- FUNDC2 (FUN14 domain containing 2)
- RHOD (ras homolog family member D)
- CD82 (CD82 molecule)
- FBXW5 (F-box and WD repeat domain containing 5)
- TIPE1 (TNF alpha induced protein 8 like 1)
- WLS (Wnt ligand secretion mediator)
- MFAP3L (microfibril associated protein 3 like)
- KIF20A (kinesin family member 20A)
- ICOSLG (inducible T cell costimulator ligand)
- BLZF1 (basic leucine zipper nuclear factor 1)
- TMEM248 (transmembrane protein 248)
- TYK2 (tyrosine kinase 2)
- ZCCHC2 (zinc finger CCHC-type containing 2)
- RAB3C (RAB3C, member RAS oncogene family)
- RAB3A (RAB3A, member RAS oncogene family)
- ASIC1 (acid sensing ion channel subunit 1)
- GNAI1 (G protein subunit alpha i1)
- F10 (coagulation factor X)
- ARMC5 (armadillo repeat containing 5)

Link: https://pubchem.ncbi.nlm.nih.gov/compound/53469059
